Organism: Homo sapiens
Source: Enrichr library LINCS L1000 Chem Pert
Set type: genes differentially expressed after treatment with a drug or compound
Resource: https://clue.io/

Up-regulated or higher (50):
- CLIP1 (CAP-Gly domain containing linker protein 1)
- ZNF10 (zinc finger protein 10)
- SMC1A (structural maintenance of chromosomes 1A)
- ALPG (alkaline phosphatase, germ cell)
- NAXD (NAD(P)HX dehydratase)
- HUS1 (HUS1 checkpoint clamp component)
- CBFA2T2 (CBFA2/RUNX1 partner transcriptional co-repressor 2)
- TBC1D1 (TBC1 domain family member 1)
- GNPAT (glyceronephosphate O-acyltransferase)
- COPS8 (COP9 signalosome subunit 8)
- L1CAM (L1 cell adhesion molecule)
- CLN8 (CLN8 transmembrane ER and ERGIC protein)
- ASRGL1 (asparaginase and isoaspartyl peptidase 1)
- CCDC144A (coiled-coil domain containing 144A)
- ARHGEF18 (Rho/Rac guanine nucleotide exchange factor 18)
- ANAPC5 (anaphase promoting complex subunit 5)
- FBXO11 (F-box protein 11)
- KDM4B (lysine demethylase 4B)
- KLHL9 (kelch like family member 9)
- BMP3 (bone morphogenetic protein 3)
- DSG2 (desmoglein 2)
- TM4SF1 (transmembrane 4 L six family member 1)
- PROM1 (prominin 1)
- ASPN (asporin)
- BATF (basic leucine zipper ATF-like transcription factor)
- COPS7B (COP9 signalosome subunit 7B)
- CD44 (CD44 molecule (IN blood group))
- HFE (homeostatic iron regulator)
- GBE1 (1,4-alpha-glucan branching enzyme 1)
- ALG12 (ALG12 alpha-1,6-mannosyltransferase)
- ARID4B (AT-rich interaction domain 4B)
- CAPN10 (calpain 10)
- GTF3C1 (general transcription factor IIIC subunit 1)
- NRF1 (nuclear respiratory factor 1)
- COPZ1 (coat protein complex I subunit zeta 1)
- NOTCH1 (notch receptor 1)
- ATXN2L (ataxin 2 like)
- ABI2 (abl interactor 2)
- COL1A1 (collagen type I alpha 1 chain)
- PCM1 (pericentriolar material 1)
- ALOX5AP (arachidonate 5-lipoxygenase activating protein)
- TALDO1 (transaldolase 1)
- CACNB2 (calcium voltage-gated channel auxiliary subunit beta 2)
- ANK1 (ankyrin 1)
- CORO1A (coronin 1A)
- ADH5 (alcohol dehydrogenase 5 (class III), chi polypeptide)
- IGHM (immunoglobulin heavy constant mu)
- ASMT (acetylserotonin O-methyltransferase)
- NOLC1 (nucleolar and coiled-body phosphoprotein 1)
- RGS9 (regulator of G protein signaling 9)

Down-regulated or lower (49):
ZNF862, APAF1, OXCT1, LSR, ASB1, MYL9, EGFR, GTPBP4, CD47, DNAJC1, STK25, RNMT, BAD, CADM4, DEGS1, GPX7, ATP8B4, APOA1, ATP5MJ, DNAJC7, ZNF821, DAXX, KLF3-AS1, ITCH, COL5A1,
CUL9, CCNF, TFDP1, FAM215A, ACTB, GFI1B, PHGDH, STMN1, ANXA5, GRK3, FKBP1A, CYLD, TARBP1, KLHL21, PTPRC, ITIH4, GRN, ZC2HC1C, AURKA, COL4A6, STAT5B, HLA-DRB6, SNX6, CDKL5

Set: CPC001 PC3 24H-rs 17053 hydrochloride-10.0
